Organism: Homo sapiens
Source: Enrichr library LINCS L1000 Chem Pert
Set type: genes differentially expressed after treatment with a drug or compound
Resource: https://clue.io/

Up-regulated or higher (24):
ADH1B ANXA6 ATF3 BAD CAPN1 CASP7 CES1 EPB41L3 FASN FGFR4 GNG11 HDAC6 LGR5 MECOM MME PLXNB2 PTP4A3 RBM47 RTN2 SCNN1A SPINK1 TNNC1 TNS1 VAMP1

Down-regulated or lower (42):
- ACOT9 (acyl-CoA thioesterase 9)
- CAPN2 (calpain 2)
- CHIC2 (cysteine rich hydrophobic domain 2)
- CHST2 (carbohydrate sulfotransferase 2)
- COL11A1 (collagen type XI alpha 1 chain)
- CSTA (cystatin A)
- ENC1 (ectodermal-neural cortex 1)
- EREG (epiregulin)
- FABP4 (fatty acid binding protein 4)
- FOSL1 (FOS like 1, AP-1 transcription factor subunit)
- FST (follistatin)
- GJA1 (gap junction protein alpha 1)
- HES1 (hes family bHLH transcription factor 1)
- HOPX (HOP homeobox)
- IFI6 (interferon alpha inducible protein 6)
- IGFBP5 (insulin like growth factor binding protein 5)
- ITGA6 (integrin subunit alpha 6)
- KRT16 (keratin 16)
- MICAL2 (microtubule associated monooxygenase, calponin and LIM domain containing 2)
- MTERF3 (mitochondrial transcription termination factor 3)
- PHLDA1 (pleckstrin homology like domain family A member 1)
- PHLDA2 (pleckstrin homology like domain family A member 2)
- PKP1 (plakophilin 1)
- PLAT (plasminogen activator, tissue type)
- PNP (purine nucleoside phosphorylase)
- PRKD3 (protein kinase D3)
- PTX3 (pentraxin 3)
- RRS1 (regulator of ribosome synthesis 1)
- S100A6 (S100 calcium binding protein A6)
- S100A9 (S100 calcium binding protein A9)
- SAT1 (spermidine/spermine N1-acetyltransferase 1)
- SERPINE2 (serpin family E member 2)
- SLC16A1 (solute carrier family 16 member 1)
- SOX9 (SRY-box transcription factor 9)
- SPINK2 (serine peptidase inhibitor Kazal type 2)
- SYNJ2 (synaptojanin 2)
- TFRC (transferrin receptor)
- TPM1 (tropomyosin 1)
- TSC22D2 (TSC22 domain family member 2)
- TUBA4A (tubulin alpha 4a)
- TUBB2A (tubulin beta 2A class IIa)
- UCHL1 (ubiquitin C-terminal hydrolase L1)

Gene set: LJP009 HCC515 24H-dasatinib-0.12
